FOXE1
Homo sapiens, CM4AI KOLF21J CRISPRi Gene Perturbation Atlas, Harmonizome

Up-regulated genes (262):
AADACL4, ADAMTSL5, AGBL4, AIPL1, ALKBH3, ANKRD2, ANKRD44, ANKRD60, ANXA10, APOC4, AQP8, ARHGAP15, ARHGAP20, ASCL2, ATP13A5, ATP5MG, AVP, AVPR1B, AWAT1, BABAM2, BPIFB1, BTK, C11orf16, C16orf54, C5orf46,
C9orf57, CA7, CACNG7, CAPN8, CASP4, CATSPER2, CCL27, CD19, CD274, CD300LF, CD79A, CDC14A, CEACAM21, CERS3, CFAP157, CFAP184, CFAP206, CFAP276, CHRND, CIMAP1B, CLDN14, CLEC2B, CLEC4D, CLHC1, CLIP1,
CMTM5, CNTF, COPZ2, COX10, CPN1, CRISP1, CRYBA4, CRYGB, CSNK2A2IP, CSNK2A3, CTSF, DDX4, DHX8, DIPK1B, DNAAF1, DPF3, EIF3L, EIF4E1B, ELK1, EPHB3, ERVV-1, ESR2, EVI2A, EXOG, F7,
FAIM2, FAM227A, FAM25G, FGD1, FGD2, FGF16, FIBIN, FNDC5, FZD1, GABRR3, GALNT5, GBP7, GFI1B, GIMAP1, GJA5, GNLY, GOLGA8K, GPR141, GRHL2, GZMA, H2BK1, HAND2, HBB, HBZ, HGD,
HGFAC, HRH4, HROB, HTR2A, ICAM2, ICAM4, IER5L, IGSF8, IGSF9, IL12A, IL17B, IRX4, ITIH3, KCNK9, KIAA1755, KIF15, KIF5C, KLLN, KY, LAMC2, LCP2, LENEP, LGALS12, LGSN, LIPT2,
LORICRIN, LRIT3, LRRC71, LY6G5B, LYPD5, LYRM2, MAB21L2, MAP3K10, MAP3K19, MAP7D2, MAST4, MGAT4B, MIA2, MISP, MMP20, MOS, MPP4, MRC1, MRPL46, MYBPC3, MYL2, MYL4, NCOA4, NCR3LG1, NIPAL2,
NIPBL, NKX3-1, NMUR2, NPB, NPFF, NPFFR1, NSUN4, OR2D3, OR6J1, OR9Q1, OSTN, PASD1, PCDHA4, PCDHB8, PCSK1N, PEAK3, PEX12, PGC, PIGZ, PIK3C2G, PLA1A, PLD3, PLG, PNLIPRP2, PRKD1,
PRM1, PROP1, PRPH, PRSS55, PTH1R, PVR, RAB27A, RAB40AL, RAB5C, RANBP3L, RFPL3, RGS4, RHBDL2, RHCG, RLN2, RNF40, RPRM, RXFP3, S100B, SCG3, SERPINB12, SERPINC1, SERPIND1, SETD2, SIRAL2,
SIX3, SLC11A1, SLC17A3, SLC17A8, SLC22A17, SLC2A7, SLC46A2, SLC5A8, SMCO3, SNAPC3, SNX9, SOS2, SP100, SPAG6, SPATA22, SPATA3, SPATA31F3, SPDEF, SPMAP1, SRARP, STEAP2, STRBP, SULT1A4, SYNE3, TAF1L,
TAF9B, TFCP2, TGM4, TGM5, TM4SF1, TMED1, TMEM132E, TMEM141, TMEM170A, TMEM217, TMPRSS11A, TNFRSF10B, TREX2, TRIM60, TRIM67, TRPM6, TRUB2, TSLIG3B, TSPYL6, TTC9B, USB1, USP11, VSTM2A, VSX2, VTI1A,
VWA7, WDR87, WNT9A, ZAR1, ZC2HC1A, ZC3H12D, ZFP41, ZNF140, ZNF582, ZNF616, ZNF625, ZNFX1
